Organism: Rattus norvegicus
Source: Enrichr library DrugMatrix
Set type: genes differentially expressed in rat or human cells and tissues after a compound
Resource: https://ntp.niehs.nih.gov/drugmatrix/

Up-regulated or higher (277):
C1qa, Psmc4, Rpl10a, Chrna1, Npc2, Pfdn5, Vps33b, Slc14a2, Ube2l6, Ly86, Rbm25l1, Shmt2, Inhbe, Banf1, Hspa8, Rps17, Pebp1, Setd1a, Plac8, Asxl1, Ctss, Pth2r, Sar1b, Vamp4, Slc4a1,
Cd302, Gsta3, Abcc2, Ccl6, Cyp1a1, Hmga2, Mrps5, Serpina10, Akap6, Rpl39, Psmd6, Irf1, Sh2b1, Gorasp1, Naxd, Katnbl1, Adam10, Commd6, Mbd3, Lage3, Alpk3, Ceacam9, Adora3, Pigr, Foxa3,
SULT1C1, C3, Mag, Gpha2, Serping1, Sparc, Muc17, Sds, Ibsp, C1qc, Eif2s1, Rps3a, Pkd2, Psmd4, Txn1, Prpsap2, Nxt1, Abcb11, Papss1, St3gal6, Babam2, Mgst1, Perp, Arhgap8, Vipr1,
Adtrp, C9h2orf69, Tpsb2, C8b, Pecr, RT1-DMb, Hsd17b2, Gadd45a, Psma2, Pnp, Sub1, Pbld1, Slpi, Naxe, Rps6, Nradd, Lgals3, Emc6, Pld2, Ogg1, Rps19, Vps51, RGD1561181, Ndufb8, Fth1,
Rpl10, Mrps7, Vdr, Alas1, Nlgn2, Timm10, Tacr1, Psme1, Pgap6, Slc25a30, Mgat3, Pcsk7, Cyp2c6, Myd88, Zeb1, Dnajc3, Anapc2, Ccr5, Jade1, Ldha, Mapk14, Clic2, Slc7a12, Use1, Gsta2,
Adra1d, Araf, Dpf1, Cdc45, Pcmtd2, Plaat3, LOC100910973, Myo9a, Sstr2, Smad5, Faap24, Gdi2, Mrpl32, Nptxr, Dapk1, Ube2b, Pabir1, Rbm8a, RGD1564906, Jtb, Stbd1, Sms, Ypel3, Psmb10, Psmb7,
Psmd9, Rpl32, Cox5a, Ghdc, Fetub, Hspe1, Usp5, P2rx2, Psma4, Acadl, Gzma, Tmem256, Gatad2b, Sec22b, Pcna, Serpini2, Urah, C4bpb, Rarres2, S100b, Rai14, Popdc2, Nupr1, Peli1, Pon1,
Adra1b, Lamtor1, RGD1565889, Chst10, Creb1, Gldc, Ebf1, Selenow, Nfe2l2, Inmt, Insig2, Ppm1f, Hp, Psmb9, Tyrobp, Cxcl10, Gch1, Trnt1, C9, C18h18orf32, Kcnt1, Ddx24, Ephx1, Cxcl9, Ltap1,
Cyp3a23-3a1, Cox7b, Capn15, Kcna2, Ran, Capn9, Tnfrsf11b, G0s2, Eif2s2, Gdf15, Psma6, Grm7, Srd5a1, Psma5, Ppp4r3a, Srsf5, Leng9, Aif1, Tnfrsf9, Mat2b, Rpl6, Fabp7, RT1-Da, Fcna, Slk,
Psme2, Amacr, Manf, Cyb5a, Cyp1a2, Ptpn7, Tnf, LOC690768, Uqcrh, Baat, Atp5po, Asic3, Glod5, Hacl1, Kmt2b, Gnpnat1, Marchf6, Pccb, Prss8, Psmc2, B3gnt7, Rrp7a, Cyp3a18, Arg1, Uso1,
Tln2, Sdf2l1, Dusp2, Cavin3, Enpp2, Nedd4, Pip5k1c, Akr1c14, Odc1, Sult2a1, Cd74, Echs1, Cd63, RGD1309362, Tsku, Ccng1, Spon2, Scn4a, Snrpel1, Sars1, Sult1e1, Eif4a1, Slc7a9, Sert1, Vim,
Flna, Usp2

Down-regulated or lower (323):
Haao, Tmem176a, Ugt2b15, Slc40a1, Acat1, Aldh6a1, Pgam1, Tmem218, Bkgd, Mxd4, Rpl23, Ndufb11, Rpl12, Cxcl12, Copz1, Dpys, Pmpca, Sc5d, Clu, Acsl4, Pkdcc, Fabp1, Txnip, Csad, Acadm,
Herpud1, Pon2, Ywhah, Hsd3b7, Ddc, Hibadh, Dstn, Pnpla2, Upb1, Gphra, Dcxr, Cela1, Fmo3, LOC679725, Fbxo9, Stac3, Nrep, Tmbim6, Aadat, Hand1, Eif5, Gstm1, Rab29, Cyp2f4, Calm3,
Cpt1a, Amfr, Ssr3, Gck, Ei24, Bcap31, Abhd14b, Gjb1, Rpsa, Ndufa3, Pxmp4, Cyp8b1, Comt, Manbal, Vdac2, Mat1a, Glul, Zfp354a, Aldh3a2, Stradb, Azgp1, Pttg1ip, Pdk2, Sigmar1, Ak3,
Sod1, Spp2, Apoe, Pklr, Akr1a1, Otc, Hao2, Masp2, Gchfr, Atp5mc1, Yipf1, Ndufa10l1, Sult1a1, Bsg, Pxmp2, Mst1, C13h1orf115, Ppp1r3c, Ctsc, Ephx2, Hspg2, Wfdc2, Cisd1, Avpr1a, Phb2,
Os9, Rps11, Serpina3c, Lhpp, Decr1, Enpp3, Pgrmc2, Agt, Cycs, LOC120101643, Hmgcs1, Plg, Rps20, Rnf8, Pgk1, Gnmt, Slc37a4, Snw1, Dnpep, Zfp36l1, Cxxc5, Ubl3, Cisd3, Prelid1, Ang,
Alad, Slc25a20, Cdc42, Msmo1, Gc, Cyp51, Laptm4b, Oaf, Pnrc1, Sephs2, Gabarap, Eef2, Atp5f1d, Acadvl, Cth, Cfi, G6pc1, Tmem134, Nudt7, Tcp1, Nt5e, Gamt, Fcgrt, Pyroxd2, Cebpa,
Apoc1, Mfn2, Acss2, Bri3, Slco2b1, Hprt1, Rnf130, Nipsnap1, Acox1, Cope, Adi1, Hrg, Serpina3m, Pdia3, Stt3b, Pfkfb1, Tspan31, Acaa2, Slc6a13, Pex19, P4hb, Ahcy, Ctsf, Itih4, Vtn,
Slc22a18, Col18a1, Gbe1, As3mt, Vegfa, Tmem150a, Tgoln2, Cyp2a2, Fmo1, Ndel1, Depp1, Cops6, Tst, Chpt1, Tubb4b, Plbd2, Lamtor2, Ebp, Serpina3n, Mtarc1, Adh1c, Uqcrc2, Cops4, Nsdhl, Ldhal1,
Hadh, Rdh16, Ndufa5, Map2k5, Serpind1, Adss2, Pacc1, Tpt1, Wbp1l, Gusb, Creg1, Cpb2, Ndufs2, Cpq, Etfb, Nipsnap3a, Zfand6, Tprg1l, Hmgcr, Mvk, Sccpdh, Hnrnpk, Nudt4, Pah, Ftcd,
Tmem97, Cp, Asgr1, Selenop, Akr1d1, Hhex, Apoa2, Sdf4, Ugdh, Pemt, Acly, Atp5f1a, Cideb, Fads1, Ndufb10, Dio1, Bmp1, Proc, Lhfpl3, Cops9, Vmp1, Cyp7a1, Park7, Tm4sf4, Mrpl16,
Timm23, Retsat, Mpc1, Echdc2, Apoa1, F10, Rps8, Furin, Atp5f1c, RGD1565157, Hsd17b6, Gstt3, Tars1, Smpd1, Cdc50a, Gckr, Cdo1, Slc16a1, Alb, HSD3B, Clpx, Agpat2, Tsc22d1, Nfib, Tmem205,
Lypla2, Cd14, Lcat, Pck1, Tsen34, Fbp1, Kank1, Tram1, Atp5mc3, Carhsp1, Acsl1, Slc27a2, Nr1h4, Prdx4, Cyp2c11, Fasn, Prdx1, Tat, Fmo5, Slc22a1, Prodh1, Vdac3, Rab17, Tmem14c, Ndufs7,
Slc25a10, Arhgef19, Ppa1, Apoa5, Pmvk, Fzd5, Stard10, Smap2, Tob2, Acox2, Dmgdh, Lipc, Lamp2, Cbs, Trap1, Kynu, Sdhb, Rnase4, Cyp2c22, Glyatl2, Fah, Rnf128, Mif

Gene set: Miconazole-200 mg/kg in Corn Oil-Rat-Liver-0.25d
